Organism: Homo sapiens
Source: Enrichr library RNAseq Automatic GEO Signatures Human
Set type: genes differentially expressed between conditions of a GEO RNA-seq study

Up-regulated or higher (250):
ABCB1, ABCE1, ABTB3, AC009065.1, ACOT7, ADAM12, ADORA2B, ADRB2, AEN, AFAP1L1, AK5, ALPK2, ANTXR2, ANXA3, AOX1, ATAD3A, AURKB, BACE2, BASP1, BCAT1, BCCIP, BIRC5, BMAL2, BMS1P7, BZW1,
BZW2, CALB2, CBX2, CCBE1, CCDC3, CCNA2, CCT5, CD83, CDC20, CDC25A, CDC6, CDCA2, CDCA7, CDH11, CDH2, CDK6, CELF2, CEP170, CEP55, CH17-264B6.4, CHN1, CHN2, CHRDL1, CHST3, CIP2A,
CMSS1, COL4A1, COL4A2, CORO1A, CORO1C, COTL1, CPVL, CR2, CSE1L, CTD-2207O23.3, CTPS1, CXCL1, CYCS, DBF4, DENND2A, DKK1, DKK3, DOCK2, DSCAM, EBNA1BP2, EFHD2, EIF1AX, EIF4A1, ELFN2, ELL2,
EPB41L2, EPDR1, ERVMER34-1, ESM1, ETS1, EXO1, FABP5, FBN2, FERMT1, FGF1, FGF2, FGF5, FLRT2, FOSL1, FRMD6, FXN, FZD8, GABRA5, GADD45A, GAPDH, GCSH, GEMIN5, GFRA1, GLDC, GMNN,
GNB4, GTF3A, H2BC9, HAUS1, HMGA2, HMGN2, HMMR, HS3ST1, HYCC1, IKBKE, IL32, IL7R, IPO5, ISOC1, ITGA5, ITGA6, JAG1, JAM3, KCNK2, KIF2C, KIRREL3, KISS1, KIT, KPNA2, LAD1,
LAMB1, LAMC2, LDHB, LHX1, LINC02693, LPL, LRRC59, LTB, MAD2L1, MALT1, MAP2K3, MAP3K14, MARCHF4, MB21D2, MCM10, MMP1, MOB3B, MPHOSPH6, MRTO4, MSANTD3, MYBL2, MYO1B, NAA15, NAV1, NCAPH,
NEXN, NFE2L3, NKX3-1, NOCT, NOG, NOL6, NOP16, NOP2, NOP56, NR0B1, NUP93, OCIAD2, ODC1, OR7E83P, ORC1, PARVA, PHLDB2, PIGW, PIMREG, PLAU, PLK1, PLOD2, PLXNA2, PNP, POLE3,
POLR3G, PPIF, PRDX1, PRMT3, PRPS1, PRSS23, PSMD2, PSMG1, PSTPIP2, PTP4A1, PUM3, RAB3B, RANBP1, RAP1GAP2, RFTN1, RGS7, RNF138, ROBO4, ROR1, RP11-174O3.3, RP11-382A20.3, RRAS2, SAAL1, SACS, SBDSP1,
SDC1, SERPINB7, SFN, SHISA9, SIGLEC15, SIRPA, SKP2, SLC16A1, SLC16A9, SLC29A1, SLC35F2, SLC4A7, SMS, SOCS2, SPDL1, SSR3, STMN1, STOM, TCEA1P2, TCOF1, THBS1, THOC5, TMC5, TMEM131L, TMEM255B,
TOMM22, TPM1, TRAM2, TRIP13, TRPC4, TUBA1C, TUBB3, UAP1, UCHL3, UGT8, UHRF1, UTP15, UTP20, UTP4, VCAN, VDR, VNN1, VSTM1, WDR75, WDR77, WNT9A, XRCC2, XRCC6, XYLT1, ZP4

Down-regulated or lower (250):
CYP4F12, KCNE4, IDUA, DYRK1B, OVOL1, SATB1, LIMCH1, DHRS2, THNSL2, NOTCH1, TCTA, GBP1, GPR132, ZNF703, ARID5B, PCMTD1, WWC3, BST2, CA2, FAM178B, SULF1, ERBB3, SOX7, ADIRF, SECTM1,
SMIM14, RAB26, CYP24A1, SOWAHB, TSPAN12, CLDN3, ATOSA, PIPOX, TSPAN15, BCL9, AC004754.3, RGS11, RBPMS, BAMBI, KLK5, UGT2B7, PNRC1, SPTLC2, HID1, PLXNA3, CPNE4, TMEM229B, PCED1A, NCOA2, SLC2A12,
HMOX1, VPS13C, PRDM1, KLK6, VSIR, EEIG1, RREB1, NFATC4, CCDC33, THEMIS2, PPARA, ADGRG1, LAMB2, ZBTB20, EBF4, MEIS1, CLMN, RTN4RL1, SSC5D, IRF9, RELN, OLFML2B, FOXO4, SCNN1A, HECTD4,
ITIH5, SERPING1, GBP2, BDKRB2, KIF13B, CD82, NEBL, KRT23, SLC29A3, LMO1, CST5, PPP1R16B, SEMA3A, KRTAP3-1, NIPAL2, FXYD3, TCP11L2, MTUS1, RP11-727F15.14, BMERB1, ITPKC, MYH14, CH17-264B6.3, KLHL24, TLE3,
ST6GALNAC2, PGPEP1, CCDC149, NTN4, RRAGD, HERC1, SEMA3B, PBX1, ALOX5, KCNT2, GRIN2A, NKX6-1, ERBB4, MEGF6, SMOC2, KCNF1, ARHGAP26, ZFYVE1, HSPB8, YPEL5, BICDL2, DHRS3, ENTPD8, PLCD1, ITPRIP,
POU2AF3, PRR15L, SLC35B3, CACFD1, VAV3, FMN1, SYBU, KCNC4, SCNN1G, LYPD1, CDRT4, SEL1L3, ZSWIM4, NOTCH3, TRAV33, RARRES1, SCNN1B, TENT5A, HMBOX1, ZNF862, MAFB, DMPK, SLC22A3, SLC48A1, CYP2T1P,
LRP1, BCL6, HSPB1, ABC7-42404400C24.1, VPS13D, DLX2, PLCG2, CYP2S1, C1orf210, UACA, ZNF467, SH3TC1, YPEL3, LGALS3, SOD3, GPR137B, HSPB7, ELF3, BCL3, SMAD6, EPS8L1, SP8, ZFP92, ATP6V1C2, ZBTB38,
ARL4C, MAB21L4, ULK1, GRHL3, HACD2, IQCN, TACSTD2, MSLN, EHF, TJP3, IFI27, HBP1, HHLA1, PPP2R2B, CYP4F3, KAZN, BMP7, RGL3, EXD3, FOXI1, MKX, KLK8, SOX4, CALCOCO1, MTUS2,
TMEM45B, CLIC5, PGA5, COMTD1, NXNL2, DUX4L51, GRAMD2B, KLF9, GPX3, TMC4, LOXL4, IRF2BPL, RP11-515E23.1, CHAC1, LPAL2, RBM20, CTD-2135J3.4, INHBB, CTDSP2, QPRT, CXXC5, NPTXR, CYP2A6, MUC16, LNX1,
CDH6, ACP6, FOSB, PADI2, TMEM117, NPY1R, ANXA9, LFNG, RBP1, CELSR2, ACBD4, KIAA1217, UBL4B, TINCR, RASGRP1, FHL2, PLAAT3, CYP1B1, ESR1, ISLR, TRPM8, NALF1, PRKCD, DENND6B, BMP2

Gene list: Cas9 Peo1 Grown Suspension GSE123290 1
Study: GSE123290
